HIF3A
Homo sapiens, CM4AI KOLF21J CRISPRi Gene Perturbation Atlas, Harmonizome

Up-regulated genes (218):
BARHL2, LRPAP1, GRXCR1, FAM131B, PRM1, TLDC2, UBE2L5, USH2A, RASAL3, GPR33, ARHGEF40, GLP1R, OLIG3, CGGBP1, CALHM3, SMCO1, HES2, TPSD1, OR2B6, OVOL3, CIBAR2, CACNA2D4, CES4A, DNAJC22, SNAPC5,
ERMN, ALDH3B1, GPR37L1, CPLX4, TMEM176B, PAX9, DCC, KCNRG, TRPV5, ANKRD30A, AGPAT1, FRMPD2, ADH1B, HMX1, CD22, C7orf57, CTAG2, NUCB1, GNAT2, SLC22A11, GPR142, GJB4, PCDHGA9, FOXD1, CCR9,
SCML4, SYNGR4, PHF24, GEMIN5, FGF10, LRRC75B, GOLGA8K, KLF2, NKX2-5, FIG4, RAX2, COL6A5, SERPINB10, KMO, GIMAP2, SLC6A17, TAS2R1, NANOGNB, DMXL2, MYO7B, C3orf22, BCO2, ERVW-1, OR5K3, GLA,
DBH, FRK, KCNK18, CFAP206, FGR, ACSM1, RAD51C, CNTF, GOLGA8H, NTN5, HSPA1L, C2orf78, SLX4IP, LCP2, SLC30A3, CEACAM20, SULT1A4, DNASE1L2, PF4V1, CHST5, SH3TC2, DPEP2, MYH13, BARHL1, PTGIR,
CAPSL, OR8D4, CCNI2, AMBP, SPMIP9, LRTM3, RASSF6, ELOVL4, SLC26A4, SLPI, PNMA5, HTR1B, LST1, IFNE, NOD1, MLLT6, DNAAF1, UGDH, TRAM2, GNRH2, PCSK7, IL40, MEP1B, KCNJ2, GREM1,
PIK3C2G, MPP4, EFCC1, CYP4F22, LILRA6, MT1G, TMEM185A, APOD, SLC26A1, OSBPL1A, OR8H1, CRH, C18orf63, H3C3, MDFIC2, TTC9B, CITED1, PPT1, CIROZ, BUB1, VPS37B, DDX4, CLEC9A, SHMT1, FBN2,
MOBP, IL27, GPAT2, GRK5, ABCB11, TSLIG3B, PCDHGA12, GABRA6, PCDHB7, IFNK, CYP2U1, CCNB3, C15orf62, FOXQ1, FAM162A, UBE2NL, PDF, TUBB2B, NPFF, SPATA31F1, LY6H, PHACTR3, MAS1, OXT, PLAAT4,
LGALS12, ALDOA, TBCD, CDC42EP5, RSPO4, SLC25A39, TMPPE, PTPN11, CEBPE, FAM25G, SH2D6, LECT2, HACD1, TLR7, PVRIG, ERVV-1, ANXA2R, DCAF12L2, TPPP3, CACNG2, CCN3, GJB3, STYXL2, ZDHHC13, EXD1,
RNF135, PERM1, CEACAM6, PSKH2, TMCO2, FOXA2, NKPD1, DRD2, CXorf65, LRIT3, LIX1, NDRG1, LRRC31, KLK7, AQP4, SP5, IL31RA, LYZL6
